Perturbed factor: ETV1 (DataSet_01_179)
Species: Homo sapiens
Database: KnockTF
Method: differential expression after knockdown or knockout of a transcription factor or cofactor; direction is not given

Most changed genes, in the source's order (500):
RIPOR2 ADGRG6 CIAO2A UGT2B10 UGT2B11 MIPEP CENPN TMEM123 TMEM132A SAMD13 SIDT2 SH3BGRL3 NUDT16L1 SELENBP1 PLIN5 PITPNM1 LOC401397 RIN2 PAFAH1B3 YAP1 MGRN1 TLL1 BTG3 ITGB3BP SDHD
SPATA20 NMU MAP1S MRPL41 SNORD80 MBOAT7 CKS2 CHPF DPP7 ARFGEF3 SELENOM MMP7 TAX1BP3 H2AC18 SCO2 RPL21 SLC35A3 TUBB3 HMMR P3H2 RLN1 STC1 TMC6 PTBP3 HLA-DMB
TAF9 MAN2B1 SCOC RSRC1 PTMS MRPL42 PPDPF TM4SF1 MTDH ERO1A SNHG1 DEK SNORD58B PYGB TM7SF2 SPHK2 ECT2 KCNN2 CDKN3 H2AC25 MAD2L1 CENPK PNPLA2 PRMT3 BSCL2
TPRG1L RHBDF1 H2AC20 GHDC ENDOD1 VCX ZNF518B SLC2A8 NARF PMAIP1 REXO2 PTPN11 RBM7 SFPQ SDSL ATP6AP1 UBTD1 ABHD4 WDR72 CLDN8 NOL3 SLC44A4 CTSF RAC3 GNMT
PBK TINF2 PRKAA1 ATP6V0D1 NMD3 ZCCHC7 CTSD CUL5 TC2N CENPU PICK1 ST14 SERBP1 YEATS4 GGH ZMIZ1 PLPPR2 NEU1 MLPH SLC39A8 SERTAD1 RRP15 TMEM222 TMBIM1 CDC42BPB
CEP55 CCNG2 GMNN PRIM1 BNIP3L ESCO1 ATP6V0B DEPDC1B KRT18 EXOSC8 METTL27 MRPL13 KIF20B ZNF415 COL6A1 KLK4 CCP110 ATAD2 NAA60 USP5 SGSH BRI3 TRPM4 MED16 ANKRD33
C8orf82 FAM89B REEP6 PPP3CA TBCC DHRS1 NPLOC4 MTX3 TMEM167A GLB1L2 GRN STIP1 ACAA1 SLC2A12 CADPS2 MIDN JUP LYPLA2 SLC75A1 MAL2 GNA11 ISG15 PIP5K1C ZNF271P EPHX1
DCP2 PRRG1 WDR6 DLGAP5 RAMP1 ZNF614 ACTR1A LOC388692 OXR1 TMEM45B ZSWIM8 FOXN2 DCTN6 ZNFX1 LOC442454 INSIG2 TMEM106A ADORA2B RRP12 LPIN1 NDUFV1 GPAA1 CYB561A3 BIVM GHR
RPS6KB1 COX7C NUDT14 SLC38A2 SF3B6 RPL30 GPR137 LYSMD2 ZBTB21 BNIP3 GCNT1 DDX24 ZNF444 FAM8A1 SLC33A2 SPNS1 GNG12 CCDC106 ETFRF1 SLC16A10 TUBB4A CDC50A RPL26 PRRC2A PLEKHB1
DGCR2 POLD4 TEX264 IRF3 SEC61A1 ZNF702P GPAM ABCD1 LMAN2 NHERF1 G6PC3 ENDOG BIN1 ACTN1 ECI1 MAFB MOSPD3 GOLT1B H2AC19 D2HGDH GIPC1 NOP58 SNX10 FLNB VPS18
CYB5R1 PLEKHA5 ELOVL6 DPP3 SMPD1 RB1CC1 SLC52A2 PRKACB HOMER1 EZR GANAB GTF2F1 ADAM7 LSM3 DVL2 PHB1 BOK SNORD36A OIP5 BCAT2 TFAM ODAM CNOT12 TMEM54 MSRB1
DAGLB CEBPA STAT3 MIX23 AGPAT5 DPP9 DDX28 IPO4 CYB5R3 RPL35A EPHX2 GOT2 DR1 MRPL1 TRIM28 GCDH CEBPZ COQ3 TANC1 UCHL5 HMGB2 DGCR6 ANKRD46 ATP6V0A1 ISCA1
ADRM1 MSX1 IDI1 ZBTB45 SLC61A1 IFITM2 S100P MESP1 ABHD16A METTL5 TOP2A SLC71A1 HSD3B7 SLC25A11 ZNF621 CTXN1 CLCN7 CLUH TSPAN13 TPP1 SERINC2 ZDHHC24 POLQ SMARCE1 MBD4
COTL1 HMGCS1 NME3 DAP GPR160 RDX LOC221710 ADD1 PRR15L NR1H2 GMPS MIS12 SNHG5 IPO7 BCKDHA AGR2 SNORA32 KRT8 SHARPIN ZNF770 FHDC1 SLC25A46 RPL7 LOC389765 CALD1
DPF2 DCLRE1A SPATA2L TAF1D P4HTM GAA VPS28 SQSTM1 TUBA3E HLTF COPG1 CSTB RELA GRINA SDHAF3 KCTD13 ZNF277 UGT2B15 CTSH RSL24D1 LOC645166 ABRAXAS1 ZNHIT1 CTNNAL1 LOC100128098
VRK1 NPC1 TLE1 SHKBP1 POLR1F PRDM4 CNDP2 TMEM184B OTUD6B SLC4A2 ANKIB1 RAD51AP1 PITRM1 MAPK6 BSDC1 RAB11FIP2 MICAL1 UBXN6 DAPK3 ACP2 HK2 ABHD14B GPS2 BTG2 LRPAP1
DDIT4 SNORA25 CDC34 TRIB1 LSM5 CORO1B IFI35 TGM3 COMMD8 DEGS1 PSEN2 POLR2E H2BC12 JOSD2 TMEM14A CSNK2B ST6GALNAC6 FLOT2 CYP51A1 PDCD2L CTSA XPOT RTN1 CDC7 AMHR2
SLC43A1 CCNC SIRT7 GARIN5A RNF126 RHBDD2 SLC41A1 MYL9 TRPC4AP NRBP1 TMEM179B P2RX4 SNORA61 CMAS RNF26 RLF DIP2C PMPCA CNOT3 VCP DDX56 KTN1 CXXC1 IFT74 ZRANB2
LOC729082 PCNP ACTR1B SSBP3 PLEKHH3 CORO7 TWIST1 LCP1 TMC4 UAP1L1 POMGNT1 OSTCP1 MMP15 TUBE1 CHST14 SPINT1 RABAC1 FBRS ZNF280D RIDA ALKBH7 TUBGCP2 NEK2 CPSF1 PKIB
MTAP UQCRC1 COG1 PSMD8 SF3A2 RETSAT CIRBP TLCD1 SMAD5 URM1 TBC1D10A KIF1A TNFAIP8 TMEM79 YES1 COMMD7 APIP STK35 TMEM161A DAXX BPNT2 TM2D2 ANAPC10 LYRM7 SF3B3
